Organism: Mus musculus
Source: Enrichr library HDSigDB Mouse 2021
Set type: gene signatures collected for Huntington's disease research
Resource: https://www.hdinhd.org/

Genes (637):
Abca6, Abca9, Abcg1, Abhd2, Acsbg1, Actb, Actg1, Adam10, Adamts14, Adamtsl3, Add1, Adgrb3, Adgrl3, Adipor2, Aebp2, Ago2, Agpat4, Agtpbp1, Akt3, Alcam, Aldh3a2, Amer2, Anapc16, Anapc5, Ank2,
Ank3, Ankub1, Anln, Ano4, Aplp1, Apod, Apoe, Apold1, Apoo, App, Arap2, Arfgef3, Arglu1, Arhgap17, Arhgap22, Arhgap23, Arid1b, Arid4b, Arl6ip5, Armh4, Arpp21, Arrb1, Ash1l, Aspa, Astn2,
Atg4c, Atp1b1, Atp2b1, Atp8a1, Atxn1, Auts2, B2m, Baiap2l2, Bbs2, Bbs9, Bbx, Bcas1, Bcas3, Bcat1, Bcl2, Bcl2l1, Bcl2l14, Bin1, Bok, Cab39l, Cadm1, Cadm2, Calm1, Camk2d, Camkmt,
Carns1, Cbr1, Ccp110, Cd46, Cd81, Cd82, Cd9, Cdh12, Cdh13, Cdh20, Cdh8, Cdk17, Cdk19, Cdkal1, Cdkl1, Cep128, Cep170, Cercam, Cers4, Chd7, Chd9, Chordc1, Cirbp, Ckb, Clasp1,
Clasp2, Cldnd1, Clic4, Clip2, Clip4, Clmn, Cmtm5, Cndp1, Cnot2, Cnp, Cntnap4, Cobl, Col18a1, Col19a1, Col4a5, Col9a2, Col9a3, Coro2b, Cpeb2, Cpeb3, Cpm, Cpox, Cpq, Creb5, Crebbp,
Crebrf, Cryab, Csmd1, Csrp1, Cst3, Ctnna1, Ctnna2, Ctnnd2, Cux1, Cyp7b1, Dcc, Ddx24, Ddx5, Dennd1a, Dennd5a, Deptor, Dgkb, Dip2b, Dip2c, Disc1, Dnajb1, Dnajb2, Dnm3, Dock10, Dock5,
Dpp10, Dpyd, Dpysl5, Dscaml1, Dst, Dusp16, Dynll1, Dyrk1a, Edil3, Eef1a1, Efhd1, Efr3b, Ehbp1, Eid1, Eif1, Elf2, Elmo1, Emc10, Eml2, Endod1, Eno4, Enox1, Epb41l2, Ephb2, Epn2,
Erbb3, Erbb4, Erbin, Ermn, Exoc6b, Fam13c, Fam171a1, Fancc, Fbxo32, Fchsd2, Fdft1, Fez1, Fgfr2, Fhit, Fis1, Fkbp5, Fmnl2, Fnbp1, Folh1, Foxp1, Frmd4b, Fryl, Fth1, Fto, Fut9,
Fxr1, Gab1, Galnt13, Gapdhrt2, Gas7, Gatad1, Gdap1, Gfap, Gldn, Glul, Gnas, Gphn, Gpm6b, Gpr37, Greb1l, Grem1, Gria2, Gria4, Grid2, Grm3, Gsn, Gulp1, Hapln2, Hdac9, Hecw2,
Hepacam, Herc4, Hhip, Hibch, Hip1r, Hmgb1, Hmgn1, Hnrnpa2b1, Hnrnpdl, Hnrnpu, Hs3st5, Hsp90aa1, Hspa2, Hspa5, Hspb1, Hsph1, Ifit3, Igf1r, Inf2, Ino80d, Insr, Irak2, Irs2, Itfg1, Itga2,
Itm2a, Itm2b, Itpkb, Itpr1, Jade2, Jakmip2, Jakmip3, Jam3, Jmjd1c, Kansl1, Kansl1l, Kazn, Kcnh8, Kcnip3, Kcnip4, Kcnj10, Kcnmb4, Kctd8, Kdm4c, Kif5c, Kif6, Kirrel3, Klf9, Klhl24, Klhl3,
Klhl32, Klhl4, Klk6, Kmt2c, L3mbtl4, Lama2, Lamp1, Lancl1, Ldb3, Ldlrad3, Ldlrad4, Leng8, Lgr4, Lifr, Lima1, Lingo1, Lpar1, Lpgat1, Lpp, Lrig1, Lrp1b, Lrp2, Lrp4, Lrp6, Lrrc1,
Lrrc4c, Lrrfip2, Lrrn1, Lrrtm3, Lrrtm4, Lsamp, Lss, Ltbp1, Macrod2, Mag, Magi2, Mal, Maml2, Maml3, Man2a1, Man2a2, Map2k4, Map4k5, Mapt, Marcksl1, Mbnl1, Mbp, Mcam, Mcf2l, Med13,
Megf10, Mff, Mib1, Mical3, Mkln1, Mog, Mpdz, Mphosph8, Mrps6, Msi2, mt-Atp6, mt-Co2, mt-Co3, mt-Cytb, mt-Nd1, mt-Nd2, mt-Nd3, mt-Nd4, mt-Nd4l, mt-Nd5, Mtdh, Mtmr7, Mvb12b, Myo5a, Myo9b,
Myrf, Myrip, Naaladl2, Nalcn, Napepld, Nav2, Nbea, Ncam1, Ncam2, Nckap5, Ncoa7, Ndufaf6, Necab1, Negr1, Nenf, Nfia, Nfib, Nfkb1, Nfkbiz, Nkain2, Nkx6-2, Nlgn1, Npc1, Nrxn3, Nsd3,
Nsmce2, Nt5dc1, Ntm, Nufip2, Olig1, Omg, Opalin, Ostf1, P3h2, Pacs2, Papola, Papolb, Pbp2, Pcdh9, Pcgf5, Pcp4, Pcsk6, Pdcd7, Pde10a, Pde4b, Pde5a, Pde8a, Pde8b, Pdk4, Pds5a,
Pds5b, Pex5l, Phactr1, Phf21a, Phldb1, Phlpp1, Pias1, Piezo2, Pigc, Pigh, Pik3c2b, Pip4k2a, Pla2g4c, Plcg2, Plcl1, Plekhb1, Plekhg3, Plekhh1, Pllp, Plp1, Plpp2, Plpp4, Plppr1, Pmp22, Pnn,
Polr2f, Ppfia2, Ppm1h, Ppm1k, Ppp1r14a, Ppp1r9a, Ppp2r2b, Ppp2r3a, Prkca, Prkce, Prkcq, Prkd1, Prkn, Prkx, Prmt2, Prrc2c, Prune2, Psap, Psd3, Ptges3, Ptk2, Ptma, Ptn, Ptpdc1, Ptprj,
Ptprk, Rab11a, Rab30, Ralgapa2, Rangap1, Rap1gds1, Rapgef3, Rasa1, Rasgef1b, Rasgrf1, Rasgrp3, Rbpj, Reln, Retreg1, Rfx3, Rgcc, Rhobtb1, Rhobtb3, Rhou, Rims2, Rnase1, Rnf130, Rnf217, Rnf220, Rnh1,
Robo2, Ror1, Rpl10-ps3, Rpl11, Rpl13, Rpl14, Rpl15, Rpl19, Rpl29, Rpl30, Rpl32, Rplp1rt, Rps15, Rps19, Rps23, Rps4x, Rps6ka5, Rps9, Rsrp1, Rtn1, Rufy3, S100b, Sash1, Scarb2, Scin,
Secisbp2l, Selenop, Selenow, Sem1, Sema3b, Sema3c, Sema4b, Sema4d, Sema6d, Serf2, Serinc1, Serinc5, Sfmbt2, Sgip1, Sgk1, Sgk3, Sh3kbp1, Sik3, Sipa1l1, Sipa1l3, Slain1, Slc12a2, Slc22a23, Slc26a3, Slc27a6,
Slc30a10, Slc31a2, Slc35e3, Slc39a11, Slc44a1, Slc48a1, Slc5a11, Slc6a15, Slc7a14, Slco3a1, Slit2, Smyd3, Snrnp70, Snx24, Sobp, Son, Sorbs1, Sorcs2, Sorl1, Sort1, Spacdr, Spata22, Spint2, Spock3, Srebf1,
Srp14, Srsf5, Srsf7, Ssbp2, Ssh2, St3gal5, St3gal6, St6galnac3, Stag1, Stip1, Strn, Sumf1, Svep1, Synj2, Syt11, Taf1d, Tanc1, Tbc1d5, Tcf12, Tcf4, Tcf7l2, Tcp11l2, Tiam1, Tiam2, Tjp1,
Tle4, Tmcc2, Tmem117, Tmem125, Tmem132c, Tmem132d, Tmem144, Tmem235, Tmem63a, Tmsb4x, Tmtc2, Tnrc6b, Tox3, Tpd52, Tpt1, Trim13, Trim2, Trim9, Tsen15, Ttll7, Tuba1a, Tuba1b, Tubb4a, Tulp4, Tut4,
Txnip, Ubb, Ubc, Ube2d3, Ube2r2, Ube4b, Uhrf2, Umad1, Unc5b, Usp31, Usp32, Usp34, Usp47, Utp23, Vti1a, Vwa1, Wdfy3, Wsb1, Wwox, Xpo1, Xylt1, Ypel2, Ywhaq, Zbtb16, Zbtb20,
Zbtb8os, Zcchc2, Zcchc7, Zdhhc11, Zdhhc20, Zeb2, Zer1, Zfand3, Zfyve16, Zkscan1, Zmynd8, Zswim6

Gene set: Genes Changed In Oligodendrocytes Of HD Patients Vs Control PMID32681824
Study: PMID:32681824
